Gene set: CPC006 VCAP 24H-BRD-K05649647-20.0
Species: Homo sapiens
Database: Enrichr library LINCS L1000 Chem Pert
Set type: genes differentially expressed after treatment with a drug or compound
Resource: https://clue.io/

Up-regulated or higher (109):
CSDE1, ATP8A1, GRIK1, ZNF33B, DNAH9, CTF1, ADH5, ERGIC3, AXL, COL8A2, MVB12B, FOXF1, CDHR1, ATP2B3, ACTL7A, AKT1, TRIM13, CDC14A, ENTREP3, GNAT1, TBC1D1, NRTN, PLCE1, ALG12, ZNHIT2,
ALOX5AP, ZNHIT6, CHRD, SFRP1, PKP3, ENSA, PPFIBP2, CABP5, DNMT1, MAIP1, RRP8, NEU2, NAV2, EPN2, PAK4, FBXO9, CHRM3, HSD17B11, PTGDR, AKAP13, H2BC8, ASB4, ADAM10, CCL25, MAPKBP1,
GRID2, CREB1, CPA4, CDKN2D, PRDM14, RPAIN, ZNF787, EIF3J, DNMT3L, NRF1, ERLIN1, JUN, CYP2J2, CYP2W1, EN2, CLCNKB, C5, CPD, MNAT1, GTSE1, APEH, GNG13, DYNC2LI1, TCF12, AKR1C2,
DCAF10, STX1A, DSG1, OAT, PPIA, AASS, C2CD5, INF2, ANP32A, EIF3A, DCAF11, GTF2E2, EDEM3, ZNF783, DNAJC6, TCP11L1, CBLL1, STXBP2, ITGBL1, PRKCI, ADCY2, HEMK1, CGGBP1, CRTAP, RBM15B,
APOE, ZNF79, PCDH7, ARHGEF16, ATP11B, CD40, P2RY2, CASP6, COCH

Down-regulated or lower (115):
ABCA2, ACTB, ACTR5, ADAM5, ADCK2, ADGRA2, ADGRB3, ADGRE3, ADRB2, AKR1C1, ALAD, ALDH18A1, ALOX12, ALOX12B, AMBRA1, AMD1, AMH, ANKHD1, ANKRD36BP2, AP4S1, APOC4, AQP4, ARAP3, ARHGAP26, ARHGAP28,
ARL1, ARL2, ASNS, ASXL1, ATP6V1D, ATP8B4, ATP9A, BACH1, BAHD1, BCAT1, BCL6, BMP5, BTN3A1, C7, CA12, CALY, CCL5, CD40, CD47, CDC16, CDC42EP3, CDH18, CEACAM5, CES3, CHMP6,
CHRNA4, CIAO3, CNOT4, COX5B, CYP2C9, DAXX, DBN1, DCAKD, DDOST, DDR1, DDX27, DEGS1, DLX4, DUSP3, DYNC2LI1, EED, EGFR, EHMT1, EIF4EBP1, EMC7, ESRRA, FERMT2, FGFR2, FLJ11292, FOLH1,
FOS, FRAT1, FRAT2, GABRG2, GFI1B, GMIP, GNB3, GPX7, GUCY1A2, H2AC4, H2AC6, H2AC8, HLA-DMA, HLF, IKBKE, IL1B, IRF5, JMJD6, KIF14, LAGE3, LSR, LYRM1, MSH6, MTFR1, MYL9,
NOP14-AS1, OXCT1, PAFAH1B3, PIP4K2B, PSME2, PSMG1, RAD50, RPL39L, SACK1E, SATB1, STAT5B, TGFBR2, TIMM17B, TRAM2, ZNF83
